Organism: Homo sapiens
Source: Harmonizome dataset Carcinogenome Chemical Perturbation Carcinogenicity Signatures
Set type: small molecule perturbation
Association: gene-small molecule perturbation associations by differential expression of gene following small molecule perturbation
Measurement: gene expression by L1000 assay

Increased expression (274):
LCN2, TIMP2, SQOR, CNPY3, INPP1, TRIB3, PPARG, TXNRD1, VAT1, INPP4B, POLD4, GPER1, EIF4EBP1, FOSL1, MVP, BZW2, GFPT1, NR1H2, SQSTM1, ALAS1, GRB10, CDPF1, DNAJB2, STX1A, EGR1,
LRP10, ARHGEF2, KIFBP, IER3, MICALL1, DDIT4, PCK2, PNKP, MYLK, IL4R, MTHFD2, GSTZ1, NANOS3, IGFBP3, ZFP36, CLPX, TERF2IP, KDM5A, DIPK1A, SLC35F2, PRAF2, RALB, MAPK13, ACOT9, MSRA,
IGF2BP2, FHL2, ANO1, KLHL21, ABHD4, PRKCQ, SARS1, MYC, CEMIP2, CAB39, AARS1, ASCC1, CTTN, TRIB1, TOMM34, P4HTM, HERC6, GIPC1, DSG2, TUBB6, MGLL, GFOD1, SOCS2, CASC3, CIAO3,
DYNC1I2, YARS1, DRAP1, JOSD1, TNIP1, PPARD, RFNG, NPDC1, PSMD2, GTPBP2, CYTH2, STN1, CLIP4, ABCC5, LPGAT1, SHB, GARS1, FASTKD5, CARS1, STAP2, GRWD1, CHUK, RAP1GAP, CASK, SOX4,
ITGB6, PROCR, SMAD3, TRIM8, GLRX, LOC128125814, IDE, ATP6V1E1, CCNA1, GSK3B, TRAK2, ACTR1A, EPB41L1, CSNK1E, XPNPEP1, PCDHB11, PLEKHB2, PDGFA, SH3GLB1, MEAK7, AHNAK2, TGFB1I1, YIPF3, MAFF, UNC13A,
MBNL2, ATP9A, BDH1, RASAL2, PTPN12, MAP7, RAB9A, SMURF2, ATF4, PLEKHA1, PRKAA1, SFXN3, SSR3, SRC, ABCG1, DBN1, ITGB5, RELB, IL37, PPP2R3C, VPS37B, FCHO1, DUSP8, RBKS, ADGRG1,
UPP1, ARHGAP22, ITCH, ZDHHC7, STX5, TARS1, CSGALNACT2, RGS2, ERCC1, ZFAND1, RAB11FIP2, RAI14, PSD3, TMEM184B, SNX7, MAN2A1, NT5E, MYH9, CD55, KIAA0513, LIN37, MNT, CTNNAL1, DFFA, CYP20A1,
CBR3, SMURF1, MTCH1, CEP170, CDC42BPA, GOLT1A, STAM2, CLTB, B3GNT3, DVL1, TICAM1, MICU1, LARP6, TPD52L2, ANO10, RAP1GDS1, MCOLN3, PLK3, ITPRID2, EIF6, SPATA2L, FPGS, EPRS1, THBD, PRKCD,
CDA, ASNS, HLA-DMA, ATF6, PTK2, RPS6KA2, ZC3H15, SNX6, CPM, RAB3GAP1, PLPP6, EIF2B2, UBR4, TIPARP, PORCN, ZBTB35, EHD4, BYSL, SERINC1, DUSP3, HOMER2, MRPL37, EVL, CDC42BPB, IER2,
TAOK3, PJA2, MAP7D1, ZMYM2, IFRD1, RGL2, TBC1D1, SEMA3B, ARHGAP10, GPKOW, DLGAP3, FOXD1, RBM42, TPM4, TMC5, MKLN1, GNAI1, KIF3B, MED8, ALDH3B1, CEBPG, MON1B, AVPI1, PDZD8, COQ10B,
BIRC2, LOC124900275, DHRS7, GPC1, MYO6, ATG3, QTMAN, OSBPL9, PEX2, ZYX, TRPC4AP, DNAJB12, GHITM, ATP6V1F, YIPF5, MAPK12, CTAGE8, MAP1B, NIBAN1, PFDN1, LAD1, UBA1, ZNF536, AOC1

Decreased expression (347):
MYBL2, PLEKHJ1, MELK, B4GAT1, TCTN1, ISOC1, POLE2, PCNA, PSRC1, AURKB, CCNB1, CCNA2, IARS2, TOP2A, POLR1A, FDFT1, CD320, HMGCR, ADI1, SUV39H1, RPIA, NUP85, STMN1, CDK1, TLR4,
LBR, BIRC5, SOAT2, LSM6, CDC20, PGM1, CEBPA, TMEM97, PLK1, TMEM109, CCDC86, PROS1, LRIG1, PGAM4, HMGCS1, NGRN, KIF15, HAT1, NFIL3, IDH1, ASF1B, SLC7A5, HADH, MLEC, YKT6,
DHX29, EPB41L2, UBE2C, CCNB2, DDB2, ALDOC, ITGAE, FEN1, ZW10, NT5DC2, ZNF274, FANCI, CHAF1A, TEDC2, ZWINT, ICAM3, PSME2, BUB1B, MAD2L1, ST6GALNAC2, G3BP1, MCM10, AURKA, CDCA8, MSH6,
KDELR2, PXMP2, ABCB6, DNMT1, TFDP1, THAP11, GTF2A2, DCK, FGFR4, TK1, KLHDC2, RPS4Y1, PARP1, KIF11, GINS1, KIF4A, HMGA2, GLOD4, BLCAP, MRPL12, HMG20B, CCNF, CENPE, CENPA, TBC1D10C,
NUP107, GLRX5, LRPAP1, HMOX1, MIS18A, NRIP1, RFC5, CDK2, HGH1, NASP, CDC45, OIP5, FZD7, RACGAP1, MSH2, CTSL, AVPR1B, GINS2, NCAPD2, ACAA1, POLK, TSPAN6, MRPS7, MYCBP, CCS,
EIF5, EED, NFKBIA, RMI1, CENPM, HNRNPA2B1, NUP37, LMNB1, FAM111A, AKR7A2, PAFAH1B3, ACYP1, KIF18B, H2AX, LSM5, KIFC1, PDIA6, SLC5A6, HNRNPM, RBM14-RBM4, GMNN, RNF123, KHK, CDCA3, SNRPF,
CKS1B, CBR4, FDXR, PARPBP, RFC3, TMEM106C, TARDBP, RPA3, DHFR, LGMN, SPAG5, ALG6, ERCC6L, THOP1, ASPM, ORC6, SNRNP25, HMMR, PPIH, ECH1, SLC37A4, AUNIP, RBM15B, PRCP, DLGAP5,
CDC25A, RRM2, CDX1, C2CD5, POP5, PGRMC1, TSNAXIP1, PDSS1, TRMT5, PPIC, DTL, PYCR3, ELAC2, GLUL, CENPX, DSCC1, FBXO5, MVD, PRC1, TRIP13, MAP3K4, PCCB, CDKN1B, BLM, CRIPTO3,
TATDN2, NCAPH, PCYT2, RFC4, ANKRD10, RAD51AP1, PTGES3, MRPL11, ERBB2, TFF3, DENND1C, TROAP, PPFIA4, FANCG, TBX3, RPUSD2, NCAPD3, UNG, GDF9, HACD3, SESN1, CKS2, PIGF, MNS1, HELLS,
HPX, SACM1L, TIMM8A, NFYB, MCM5, HERPUD1, NEK2, B3GNT4, POLA2, NDC80, SRSF2, CHAF1B, ERLIN2, ANKRD46, PRPSAP1, FUS, MAP4K1, FOXM1, DNAAF2, SRSF1, PEX11A, PLA2G2D, DNM1L, RAD54L, WRAP53,
NUDT1, PLCXD1, DUT, TMX1, INCENP, H2AZ1, DBF4, ITGA7, PTTG1, CALCA, IFT81, HMGB3, CRTAP, CFAP69, PEBP1, TDG, ADPRH, VAV3, HMGN3, XPO1, RECQL4, PIMREG, DNA2, SLC25A20, HMGB2,
TMPO, QTRT1, FKTN, SS18L2, PIGN, ABHD14A, E2F8, COQ3, WASHC4, SHMT1, NCAPG2, ERI2, PCBD1, PSMG1, TCERG1, ARID3A, GGH, CHAD, KIF18A, MTARC1, CETN2, SLC66A3, FKBP3, PCNT, TOR3A,
FIRRM, NSDHL, PRPF4, SDF2L1, SNRPA, COG4, KREMEN2, SERPINF1, RFPL2, MAGEC2, TOPBP1, GALR3, TFCP2, VRK1, RARRES2, APOC3, POLE, DNAJA1, CDC6, DFFB, NLRP2B, DONSON, ABCG5, PPP1CC, EXO1,
ELF2, MYCL, ZNF180, DDX11, FN3KRP, PIK3R4, SLC5A5, CIAPIN1, SCML2, CLDN15, TBC1D31, PAGR1, ASGR1, SLC22A14, CHCHD7, CA5A, TRIAP1, SLC2A6, SRSF9, CCND3, PNPLA3, RHOH

Set: CRCGN009_HEPG2_24H:E13
clotrimazole 20.56 um perturbation at 24 h in HEPG2 (Carcinogenome)
